# LJP007 MCF7 24H-NVP-BGT226-0.12

Organism: Homo sapiens
Source: Enrichr library LINCS L1000 Chem Pert
Set type: genes differentially expressed after treatment with a drug or compound
Resource: https://clue.io/

Up-regulated or higher (184):
APOD, TFF1, BTG1, N4BP2L2, TSC22D3, NT5E, ALDH1A1, OLFM4, HBP1, POLR1D, GPRC5A, GOLGA8A, NPTX2, LGALS4, GPATCH8, UPF3A, MXI1, ABCA5, IGBP1, VNN1, KYNU, GPX2, GSN, CXCL13, GAS1,
TSPAN8, RARRES1, ATF4, SNCA, SLC20A1, WIPI1, DNAJB2, MAN2A1, MVP, SEMA3C, IRS2, SMAD3, ZNF277, DDIT3, SPINK2, RAP1GAP, NBR1, LDLR, OPTN, AREG, GATA3, FN1, TRIM33, QPCT, IMPDH2,
WDTC1, AMIGO2, INPP4B, SH3YL1, SVIL, ANKRD10, CD55, PNMA2, QARS, NFKBIA, SCUBE2, BIK, INSR, HLA-E, SFRP4, KCNN4, FHL2, SAMD4A, SYNGR3, SMARCC1, ANXA3, LXN, PLPP2, SAT1, FOXO4,
PIK3IP1, USP9X, ZKSCAN1, N4BP2L1, MAFF, GNAS, VCL, DUSP4, STX1A, RND3, PARP6, SRRM2, PERP, ZNF91, KLHL24, LGALS3, IL6ST, WSB1, CAMK2N1, SPATA20, SCPEP1, FOXO1, GABRP, LCN2, SLC12A2,
NRIP1, CYP1B1, ASPN, LAMA3, MIR22HG, WDR45, ABCC3, SNAI2, GOLGA8B, DCN, POLD4, ST6GALNAC2, H2AC6, LAMB3, EIF4A2, KRT7, SELENOP, FOS, MFAP5, HTATIP2, CTSK, CTSL, CRISPLD2, EGR1, XIST,
ERBB3, NBPF10, FBXW4, CCN2, YBX3, ATP9A, AOX1, CCNG2, TIMP3, FXYD3, EIF4B, LUM, DNAJC12, CHGB, GTF2IRD1, SCCPDH, DUSP1, MYC, PALLD, SNHG32, ARHGAP12, CEACAM6, RIOK3, TGM2, SQSTM1,
CST1, LETMD1, DDX42, COL10A1, GDF15, TFAP2B, ERBB2, IDS, GADD45B, MYO6, AGR2, ITGB5, LPIN1, CDK19, TBC1D8, FOXO3, RBKS, CCNB1IP1, IFRD1, KLF5, ITGBL1, SRPX, ELAPOR1, KRT19, DARS1,
S100P, HES1, DEPP1, YPEL5, TXNIP, MICAL1, KRT23, MMP7, CFTR

Down-regulated or lower (112):
- RAD51C (RAD51 paralog C)
- PLCXD1 (phosphatidylinositol specific phospholipase C X domain containing 1)
- ZWINT (ZW10 interacting kinetochore protein)
- DYNLT1 (dynein light chain Tctex-type 1)
- NAT1 (N-acetyltransferase 1)
- MYBL2 (MYB proto-oncogene like 2)
- CSRP2 (cysteine and glycine rich protein 2)
- FABP5 (fatty acid binding protein 5)
- H2AZ2 (H2A.Z variant histone 2)
- PXMP2 (peroxisomal membrane protein 2)
- SHCBP1 (SHC binding and spindle associated 1)
- RRM1 (ribonucleotide reductase catalytic subunit M1)
- MELK (maternal embryonic leucine zipper kinase)
- MCAM (melanoma cell adhesion molecule)
- VRK1 (VRK serine/threonine kinase 1)
- CDK1 (cyclin dependent kinase 1)
- BPHL (biphenyl hydrolase like)
- POLD2 (DNA polymerase delta 2, accessory subunit)
- WDR1 (WD repeat domain 1)
- TRIP13 (thyroid hormone receptor interactor 13)
- SDC2 (syndecan 2)
- MCM2 (minichromosome maintenance complex component 2)
- NTRK2 (neurotrophic receptor tyrosine kinase 2)
- NUDT1 (nudix hydrolase 1)
- MCM6 (minichromosome maintenance complex component 6)
- CD58 (CD58 molecule)
- CA12 (carbonic anhydrase 12)
- TK1 (thymidine kinase 1)
- ARHGDIA (Rho GDP dissociation inhibitor alpha)
- AGT (angiotensinogen)
- SPINK5 (serine peptidase inhibitor Kazal type 5)
- BAG2 (BAG cochaperone 2)
- SCG5 (secretogranin V)
- HEY1 (hes related family bHLH transcription factor with YRPW motif 1)
- SERPINB2 (serpin family B member 2)
- HS3ST1 (heparan sulfate-glucosamine 3-sulfotransferase 1)
- GINS2 (GINS complex subunit 2)
- FAH (fumarylacetoacetate hydrolase)
- ATAD2 (ATPase family AAA domain containing 2)
- PLK1 (polo like kinase 1)
- MCM3 (minichromosome maintenance complex component 3)
- FH (fumarate hydratase)
- RFC4 (replication factor C subunit 4)
- ID3 (inhibitor of DNA binding 3)
- NMU (neuromedin U)
- GRWD1 (glutamate rich WD repeat containing 1)
- PDE4B (phosphodiesterase 4B)
- FABP7 (fatty acid binding protein 7)
- MRPL16 (mitochondrial ribosomal protein L16)
- FEN1 (flap structure-specific endonuclease 1)
- PSMC3 (proteasome 26S subunit, ATPase 3)
- TPSB2 (tryptase beta 2)
- DHFR (dihydrofolate reductase)
- PHGDH (phosphoglycerate dehydrogenase)
- DTL (denticleless E3 ubiquitin protein ligase adapter)
- SKP2 (S-phase kinase associated protein 2)
- RPA3 (replication protein A3)
- TMPO (thymopoietin)
- NREP (neuronal regeneration related protein)
- DCK (deoxycytidine kinase)
- TAGLN2 (transgelin 2)
- PBK (PDZ binding kinase)
- CDC6 (cell division cycle 6)
- GINS1 (GINS complex subunit 1)
- CCNE2 (cyclin E2)
- FKBP1A (FKBP prolyl isomerase 1A)
- SDHC (succinate dehydrogenase complex subunit C)
- NDUFAB1 (NADH:ubiquinone oxidoreductase subunit AB1)
- ENO1 (enolase 1)
- ASF1A (anti-silencing function 1A histone chaperone)
- POP4 (POP4 ribonuclease P/MRP subunit)
- MOCS2 (molybdenum cofactor synthesis 2)
- AUTS2 (activator of transcription and developmental regulator AUTS2)
- BIRC5 (baculoviral IAP repeat containing 5)
- STMN1 (stathmin 1)
- SERPINA1 (serpin family A member 1)
- PCNA (proliferating cell nuclear antigen)
- UBE2S (ubiquitin conjugating enzyme E2 S)
- UQCR10 (ubiquinol-cytochrome c reductase, complex III subunit X)
- MCM5 (minichromosome maintenance complex component 5)
- MAD2L1 (mitotic arrest deficient 2 like 1)
- PCLAF (PCNA clamp associated factor)
- ASF1B (anti-silencing function 1B histone chaperone)
- PITX1 (paired like homeodomain 1)
- LMNB1 (lamin B1)
- CCNA2 (cyclin A2)
- MYCBP (MYC binding protein)
- SLC4A4 (solute carrier family 4 member 4)
- PRDX2 (peroxiredoxin 2)
- LSM5 (LSM5 homolog, U6 small nuclear RNA and mRNA degradation associated)
- POLE2 (DNA polymerase epsilon 2, accessory subunit)
- DSCC1 (DNA replication and sister chromatid cohesion 1)
- RAD51AP1 (RAD51 associated protein 1)
- GGH (gamma-glutamyl hydrolase)
- SIVA1 (SIVA1 apoptosis inducing factor)
- CKS1B (CDC28 protein kinase regulatory subunit 1B)
- GPR88 (G protein-coupled receptor 88)
- SHC1 (SHC adaptor protein 1)
- SPC25 (SPC25 component of NDC80 kinetochore complex)
- IMPA2 (inositol monophosphatase 2)
- NR1H2 (nuclear receptor subfamily 1 group H member 2)
- CDCA4 (cell division cycle associated 4)
- PCK1 (phosphoenolpyruvate carboxykinase 1)
- MCM4 (minichromosome maintenance complex component 4)
- MCM10 (minichromosome maintenance 10 replication initiation factor)
- B3GNT1
- EPHA4 (EPH receptor A4)
- BTG3 (BTG anti-proliferation factor 3)
- RFC3 (replication factor C subunit 3)
- TYMS (thymidylate synthetase)
- BCHE (butyrylcholinesterase)
- SNRPA1 (small nuclear ribonucleoprotein polypeptide A')
